Organism: Homo sapiens
Source: Enrichr library LINCS L1000 Chem Pert
Set type: genes differentially expressed after treatment with a drug or compound
Resource: https://clue.io/

Up-regulated or higher (177):
ABCC3, ACAT2, ACKR3, ACLY, ADH1B, AHNAK, AHNAK2, ALDOC, AMOTL2, APOD, AREG, ARHGEF18, ATP9A, AVPI1, BHLHE40, BNIP3L, CAMK2N1, CBLB, CCN2, CCN5, CCNG2, CD55, CD9, CEMIP, CFB,
CFD, CLIC5, COX7A1, CTSK, CYP51A1, DAB2, DCN, DEPP1, DHCR24, DHCR7, DNAJB2, DNAJC6, DOCK9, DPYSL2, DRAM1, DSP, DUSP1, DUSP10, EBP, EGFR, EGR1, ENO2, F11R, FABP4, FADS1,
FADS2, FADS3, FAXDC2, FBXO2, FDFT1, FDPS, FILIP1L, FKBP1B, FN1, FNBP1, FOLR1, FTH1, GABARAPL1, GABARAPL2, GAS6, GLUL, GM2A, GPR137B, GPX3, GPX4, GREM1, GSN, H1-0, HACD1, HBB,
HMGCR, HMGCS1, HMOX1, HOPX, HS3ST2, IDI1, IDS, IGHM, INHBA, INPP4B, INSIG1, IRF6, IRS2, ITGB5, ITGBL1, KDM5B, KIF3C, KLHL24, LAMC2, LDLR, LEPR, LEPROT, LGALS1, LGALS3, LPIN1,
LSS, LTBP2, LXN, MAF, MAFF, MAP7, MARCHF2, MFAP5, MGLL, MSMO1, MTSS1, MVP, MYL9, MYO1D, NCF2, NDRG1, NPC1, NPC2, NSDHL, NT5E, NUPR1, OPTN, OSBPL10, PBXIP1, PDZK1IP1,
PINK1, PLAU, PLPP3, POLD4, PPL, PRELP, PTK2, RAB32, RAB5B, RAI14, RAPGEF5, RBP4, RHOV, RIOK3, RNASE1, RNMT, RRAS, SC5D, SCD, SELENOP, SERPINF1, SFRP4, SFXN3, SGCE, SLC2A1,
SLC31A2, SLC7A7, SOX4, SOX9, SQLE, SQSTM1, STK10, STXBP1, TAGLN, TFPI, TGM2, TIMP2, TIMP3, TM4SF1, TM7SF2, TMBIM1, TP53I3, TPP1, TSC22D3, TUBA1A, TUBB2A, TUBB2B, VAT1, WIPI1, XYLT1,
YPEL5, ZNF217

Down-regulated or lower (134):
ABCE1, ANP32B, ANP32E, ASF1B, AURKA, BIRC5, BLMH, BRCA1, BUB1, C1QBP, CCNA2, CCNB2, CCNF, CCT4, CD320, CDC20, CDC6, CDC7, CDCA3, CDCA8, CDK1, CDKN3, CENPA, CEP55, CHEK2,
CSE1L, CSRP2, CXCL14, CXCL8, DBF4, DDIT4, DEPDC1, DKC1, DLGAP5, DNAJC9, DTL, EMG1, ENOSF1, EXO1, EXOSC2, EZH2, FBL, FEN1, FKBP11, GGCT, GINS1, GINS2, H4C3, HMGB2, HMGN2,
HMMR, HOXB7, HSPD1, IARS1, IFI16, IFRD2, KIF18B, KIF20A, LBR, LEF1, LIG1, LMNB1, LSM5, LSM6, MAD2L1, MCAM, MCM10, MCM3, MCM4, MCM7, MELK, MIS18A, MKI67, MRPS16, MYBL2,
NAT10, NCAPG2, NEIL3, NME1, NOLC1, NOP16, NOP56, NPM3, ODC1, OIP5, PAICS, PARP2, PBK, PCLAF, PFAS, PHGDH, PLAAT4, PLK1, POLA2, POLE2, POLE3, POSTN, PPIH, PRPF4, PSAT1,
PSMB8, PSPH, RAD9A, RFC2, RFC3, RFC4, RMI1, RRM2, SCGB2A1, SET, SHCBP1, SKP2, SLC3A1, SMC2, SMC4, SNRPF, SPDL1, SRM, SRSF7, SUV39H1, TACC3, TFAM, TIPIN, TMPO, TOP2A,
TPX2, TRIP13, TRMT5, TYMS, UBE2C, UBE2S, VRK1, YKT6, ZWINT

Gene set: LJP006 MCF10A 24H-MK-2206-10
